# OSGIN2

Organism: Homo sapiens
Source: CM4AI KOLF21J CRISPRi Gene Perturbation Atlas, Harmonizome

Up-regulated genes (262):
ELFN2, CTXND2, SIRPB2, ARHGAP36, HYAL1, KCTD21, FST, RFPL1, USH1G, NOC2L, CEP295NL, TLR7, DSG3, NME5, GPRASP1, ZBTB35, DGAT2L6, LZTR1, STAU2, LHX6, TMED6, UGT1A7, CRIP1, VCX3A, GRIN3B,
TMC8, PWP1, IFIT1B, ACE2, FAM13B, CCN5, OR52E5, DOK7, CENPVL3, RPA4, TMEM236, THBD, MUC5B, SERPINE1, STAP1, ASCL1, CLEC4G, SPATS2L, DDX47, LHX2, TEKT3, SPHKAP, CHERP, GOLGA6L7, KLHL2,
PHETA2, IZUMO3, CFAP206, ZBED11, CCDC194, ARGFX, RTCA, NBPF14, FOLR1, SPDYE4, EIF4G1, EPPIN, HIGD2B, FAM43B, OVOL3, FMO2, AVPR2, CTF1, ASCL2, FAM78A, FCER1A, CTAGE9, HRCT1, P2RY13, RXFP1,
REP15, CREG2, VAV1, IL23A, CGB7, H3C3, TMEM255A, TUBB8, MEIOB, VSX2, LY6G5C, CHTF8, CA1, SEC16A, ZNF311, TAF10, TMPPE, ZBTB42, XYLT1, SSBP1, PKP2, DLK1, OR4D1, MFSD6L, RANBP3L,
FGF8, MAP3K19, EDN3, RPL7L1, LGALS4, DNAJC5, PABPC1L2B, CPLANE2, SFTPD, NUTM1, DCP1A, KLLN, GIMAP4, CPA2, GRAPL, NR2C2AP, F2RL2, EPHA3, SLC6A2, NANOS3, NANOS2, GLRA3, EXOC3L1, FABP12, TRIM69,
CCDC7, RAPSN, F2, KCNIP3, LILRB3, CRX, BMX, OR7D2, SOSTDC1, AKAP3, ZNRF2, RTP3, PCDHGC3, AGTR1, ZNF91, PCDHGB4, PHAX, WDR93, SYT15B, SEL1L2, GABRR3, ALOX15, IRS2, GCM2, LY96,
PLB1, RAB11FIP5, LRRIQ3, BANF2, GFRA2, ANKRD55, F7, SPAAR, OIT3, PRR15L, ASAH2, LOC124900192, ZHX1, TNFSF18, SPNS2, ENTPD3, DRP2, LOC124903317, C2CD2L, NR1I3, LCNL1, GPAT2, LRRC46, MPPED1, SPRY3,
CYP4F22, SAXO4, PRRC2A, ZAR1, LTBP2, LBHD1, DDX19A, LZTS1, TTPA, PTPRQ, OR5AN1, VPREB3, STEAP4, CD177, FRMPD1, GPR83, NWD2, NKX3-1, P2RX2, FRMPD2, BRICD5, FAM181B, SYCP1, PVRIG, ZNF81,
PRAP1, MELTF, TCAP, GSTT2, BRCC3, CA6, INSL6, SPINK9, ZC3H14, EPHB3, AOC3, ASCL5, MRPL36, ADGB, PTCRA, OXTR, LDHC, CFB, KIF19, DLL1, H4C11, SDR16C5, CBR3, SLAIN2, SLC25A30,
CD8B, WDR46, VN1R2, SIGLECL1, MYO15B, SULT1C4, CLEC4D, CEP95, GATA3, SQOR, TMEM213, KLK13, VCF1, SLC25A28, NOX3, HCK, ZNF541, CCNA1, WNT10B, LSMEM1, RIPOR1, NBPF10, SLC14A2, RAD51AP2, FYCO1,
MT1A, COXFA4L2, GFRA3, PRDM1, DMP1, LOC124906010, RSPRY1, ZFYVE26, LHFPL6, DENND2D, CX3CL1, RNF38
